Gene set: Rabies CVS-11_7day-Brain_22116324_GSE30577
Species: Homo sapiens
Database: Harmonizome dataset GEO Signatures of Differentially Expressed Genes for Viral Infections
Study: GSE30577
Link: http://www.ncbi.nlm.nih.gov/geo/query/acc.cgi?acc=GSE30577
Set type: virus perturbation
Association: gene-virus associations by differential expression of gene following viral infection
Measurement: gene expression by microarray

Increased expression (299):
RELB TIFA PSME2 TOR1AIP1 GSDMD ASAP3 TRIM21 ROBO4 PSME1 ECSCR ELK3 LPIN3 DLL1 TREX1 RHOC MYD88 MOCOS GADD45G CSF1 ETV6 ARID5A AIDA ARPC5L DAXX TOR1AIP2
SCAMP2 NOD2 TRAFD1 PTPN1 RNF114 PLAUR SHISA5 KLHL25 DHX58 HSD3B7 PARP10 PNPLA2 ESAM ASCC2 NMI HLA-E INPP5D TMEM88 CDKN1A GPR146 NT5C3A DOK2 SERPING1 MAP3K6 AMIGO3
HLA-A HCLS1 NANOS1 PARP12 HLA-F CYBA TNFAIP3 ICAM1 PLEK BBX STAT1 TNFAIP2 SVBP FOXO1 IGFBP7 FILIP1L FAAP24 TIPE2 RNF135 MTMR11 TGM2 BATF PRKD2 DNM2 SOCS1
SZRD1 GBP5 ADA GMFG CDC42SE1 CD14 TNFSF10 MCM6 RAC2 PTGES CNDP2 NCKAP1L ANKFY1 ANAPC16 SPATA13 PSMB10 UBA7 AP3M2 TAPBP RARRES2 FYRD1 PRNP DDX24 FAM110D B2M
TUT7 PYCARD OGFR IRF8 CMPK2 TOR3A GNA13 ADAP2 IRGM TRIM26 UBE2L6 TRIM47 MFNG C2 LAG3 EHD4 RBM43 ARHGDIB PLEKHG2 MARCHF5 PGLYRP1 PHYH RAB8B RASA4 ZFP36
ANPEP GIMAP1-GIMAP5 CRYBG1 EDEM1 SOD2 SELENOW PARP4 ATF3 SCARF1 SNX20 WDFY4 STK38L AKR1B1 MMP14 HDC EIF2AK2 IRF5 PLA1A DNASE1L1 ZFPM1 ADRM1 RNF31 TMEM219 CARD6 IFI35
HCK ARF4 TENT4A CCDC86 SENP1 SP110 CREM RHOJ ADGRE5 ENDOU IFI30 CEBPB CA13 GLIPR2 CSRNP1 GBP7 CTSW LGALS8 TRAF3IP2 FCGR1A GJA4 TAPBPL OCEL1 SLC1A5 CLIC4
IL17RC CNN3 IRF9 ASB13 CIITA MAP3K3 IP6K1 ILK NOD1 ANGPT2 TLR2 PRSS22 MDK RHOH FBXO42 P2RY6 MMRN2 NCF4 KCNK6 CCL19 STAT2 TEP1 NAIP LAP3 MAD2L2
CASP1 TDRD7 IL15 NAMPT ENTPD1 RRAS2 TMEM86A IER5 LSP1 ABI3 TMEM252 MOB1A TIMP1 AZI2 BAK1 TAP1 PRDM1 CD93 VWA5A PSMF1 GNG12 BCL2L1 SDCBP2 CCND3 GINS1
CD300C TRIM56 CFLAR APOBR CLEC4C TRIB1 LGALS3BP ALDH3B1 EMP3 LGALS9B CANT1 SNX5 SAA1 FCGR2B TREM1 IRAK2 RASAL3 GPN2 GYPC H3C3 RNF121 SLC10A6 RNPEPL1 TUBB6 TLR1
PTTG1 IQGAP1 KLF6 TCIRG1 MITD1 ZBTB32 ADAR CYP4F2 XDH KEAP1 CYP7B1 TNFRSF1B CP FES FOXRED1 MVP ITGAL FBXL12 ALOX5AP RNH1 BCL3 G6PD GATA2 ZFAND3 TAP2
SLC7A7 NCF2 PSMB9 FARSA IFITM3 OSMR MRAS AKNA FAS ZNF710 TRIM16 C1R LCP1 TRDMT1 ZNF296 SLC39A14 PTBP1 S100A6 PLEKHA4 ORMDL2 RPS5 SYDE1 PIK3IP1 CCDC88B

Decreased expression (300):
DHRS13 MSL1 ATP5F1B GLUD1 LDLRAD3 TLCD1 KIF3A SNX16 CAPN7 SLC25A4 SLC7A10 ULK1 GJA1 BRI3BP BOLA3 NT5C NDUFB4 PAPSS1 DIPK1A NDUFS1 CCDC43 PSTK THAP11 UBXN1 DIS3L
DLST CSNK2A1 C9orf40 CHST10 RALA FANCB SELENOH BBOX1 NECTIN3 WRNIP1 DCLK2 RANGRF FGF9 TIMM17B KIFAP3 MYEF2 GABRA2 TSPAN7 FERMT2 CXXC5 GLS2 MBLAC2 CFAP96 NRIP3 CFAP418
BPNT1 SNX19 ISCA1 CXCL12 POP5 PTRH2 GOLGA4 PLS1 CAMK2N2 TSPAN6 SYDE2 SRR RBM4B SAC3D1 KGD4 ATP23 ADK GLT8D1 SPARCL1 CRYL1 TMEM47 GIN1 UQCC4 PGP ACADM
NDUFB5 CAND1 NDUFA13 TMEM63B PGRMC2 S100B PIGS PPID DPH3 SLC32A1 ITM2A TTC33 XPOT H2BC11 ST8SIA4 SMYD1 PRPF3 BICD2 NEMF SPOPL ZFP2 ANGPTL6 GID4 ABCC5 DYNC1I1
PGAP4 ACSL6 RNF145 PRSS36 MBP TMEM9B GPD2 ZNF239 OSGEPL1 TRAM1L1 NKD1 REEP1 TMEM63C CDH20 VAMP4 EMC2 DOLK SVIP UBE3C NTM CCDC47 SLC16A4 MRPL34 KLHL29 OSBPL2
SLC25A27 LIG4 YWHAQ TAF10 TUSC3 DDHD1 LPAR1 TST MRPS33 SLC41A2 MAPT ZNF764 NR2F6 ENTPD5 RIT2 MRPL40 ANKRD28 LZTR1 CLEC11A MRPL48 AJAP1 PPIL1 KLHL17 TSLIG3A ATPAF1
ALG14 EPHA7 SERPINB1 MRPS17 DDX25 PIGF EMC6 GDAP1L1 GPD1 MLC1 SPAST GLO1 IMMP2L MAP3K12 FBXW2 PLXNB1 BCAP29 XPO7 SMS ZNF462 NUDT11 DUSP22 SORT1 PURG OXNAD1
SIRAL2 LRRC1 C1orf74 CMTM5 UBE2Q1 PHC1 FUCA2 SDHA CLPB VANGL2 NDUFA12 NEK9 DDX1 ARMCX3 BBIP1 PAQR8 RPP21 THOC7 PIGX CCDC127 MLLT11 PKP2 METRN IFT70A TMEM218
NDUFB8 NFIC NIPA1 STARD10 FABP3 SLC46A1 SLC38A2 HSP90AA1 CYP26B1 AGPAT5 NFS1 PCYOX1 ERO1B SSBP1 CNPY4 ABCF3 NECAB3 BTD CSTF2T GKAP1 SLC9A6 SLC26A1 FZD6 FBXL20 AMD1
OPA3 ARL3 THNSL1 DNAJC6 GAP43 DORIP1 SNAPC5 DENND5B NDFIP2 TRIB2 WDR55 MRPL28 TMEM186 CLMP SIX5 TMEM14A TUBA4A SLC25A3 NDUFAF2 PLOD2 COMT TCP1 ACO2 ATXN10 RLBP1
TM9SF2 CACNG4 GSTK1 INPPL1 MDH2 AKAP11 DBNDD1 RMND5A ZNF2 TMEM41A URB2 PEX7 PLXNA4 SUCLG1 PINK1 RDH13 SH3BP5 IFT20 SEC63 NAP1L4 EPS15 GNPTG PRPSAP1 LONRF2 FAM181B
PENK CETN2 HSPA12A SLC25A19 FKTN NDUFC1 DNAJC12 BDH1 RGS3 TRAPPC6A IDH3A NEK8 FAM171A2 CCNH CDC37L1 PSMG2 TTLL12 SLC38A1 ZFP14 NCALD PPA2 EML1 SLC6A9 HECW1 GON7
